Gene set: Dilated Cardiomyopathy Vs Myocarditis GSE120567 1
Species: Homo sapiens
Database: Enrichr library RNAseq Automatic GEO Signatures Human
Study: GSE120567
Set type: genes differentially expressed between conditions of a GEO RNA-seq study

Up-regulated or higher (250):
MGA, HPRT1, PEG3, KMT2C, UGGT2, ARL15, TANC2, OGA, QSER1, L2HGDH, OR13E1P, MBTPS2, CUX1, KHDRBS1, GOLGA8J, WIPF3, ZFHX3, ARMCX4, C16orf89, DYNC2H1, SAMD12, POU5F1B, DTNBP1, PRPF8, CYP11A1,
UBR4, HOOK3, TRAK2, ANTXR1, ZCCHC14, KMT2D, ZNF445, ASH2L, MACF1, HEG1, SLITRK4, LSM12P1, GSE1, PKDREJ, HECTD4, UBR5, HERC2P8, DOCK5, PCBP2, SRCAP, UTP4, UBXN7, MYH15, ACTG1P10, FOXJ2,
ANKHD1, LRCH1, MRTFB, SEPTIN11, RBPMS, PABIR2, TTC28, WRN, WWTR1, POM121C, SYNRG, EPB41L5, DDX42, PLEKHA2, GOLGA6L4, MBOAT2, ZNF608, CDK14, KDM3A, PTPN12, MTRNR2L4, OSBP, ZMAT3, HNRNPD, FTH1,
PREP, POU2F1, SMNDC1, DYNC2LI1, KIAA1958, INO80D, CNOT6, PEAK1, RABGAP1, ACACA, DMD, KMT2A, PTPN14, TLK1, HIPK2, RYR3, LRIG2, NHS, VPS53, NTRK3, TRRAP, R3HDM2, HNRNPUL2, MYH11, BRAF,
PIK3CB, NACA, POLR2A, RMI1, ERC1, TFCP2, ANP32B, PGAP1, ZNF536, ATIC, MYCBP2, NPIPB6, IKZF4, RABGAP1L, KIF13A, MON2, SYNCRIP, STX16, NPR2, WNK1, TNPO2, PCLO, FEZ2, WNK2, YLPM1,
OGDHL, GATAD2B, MYOCD, RPL3P4, ASXL2, MORC2, HERC2, ALMS1, LDHAP4, SMG7, TAF15, ZNF507, FBXL20, SETBP1, NAV1, ARFGEF3, RERE, NBEA, MPDZ, ATF7, PTPRD, HNRNPUL2-BSCL2, NET1, PDS5B, CES1P1,
MYH10, TTC3P1, TRIP4, PLCE1, SUPT6H, HMBOX1, EP400, KAT6B, PTCHD4, SH3PXD2A, TNIK, ZHX2, STXBP1, FAM120B, SPTAN1, DROSHA, CRACD, ALG13, RBM44, SNRNP200, ATOSA, OSBPL6, SRP68, KDM1B, USP6NL,
MTURN, DOK6, CA3, CHD5, ASH1L, MAP1B, SMG1, PITPNB, NFIX, RSF1, ZNF827, WDFY3, TERF2, FNBP1P1, PABPC1, HYDIN, CCNK, KDM3B, NIPBL, RFX7, KIDINS220, UBN2, SCAF4, JRKL, BICD1,
JADE3, TP53INP2, HEXIM1, DUOX2, MED13L, PDE3B, ZKSCAN1, PTPRK, NBEAL1, IPO8, HYDIN2, CCDC9B, NR2C2, IGHG2, RP11-797H7.1, TENM3, AMY2B, SEC63, TTLL7, HELZ, PHIP, HERC2P5, SON, AHNAK, TSLIG3B,
ARHGAP17, AFF1, ZC3H7A, RPRD2, EIF4G3, DHX36, C6, CTNND2, USP14, ZFHX4, ADNP, CSRNP3, MED14, CDC16, PARD3B, IKZF5, NAPEPLD, UBP1, VWA8, CASK, LRRC1, SNX1, RNMT, UTRN, CBFA2T2

Down-regulated or lower (250):
IFITM2, FAM89A, MRPL41, RAB32, PAM16, MGAM, ABT1, CENPB, PHPT1, JOSD2, RPS5, AURKAIP1, SF3B5, MRPL28, TMUB1, HBA1, SIRT2, DNLZ, C11orf98, TEAD2, ANTKMT, H4C8, HSPB2-C11orf52, MCRIP1, SSU72,
MCRIP2, NUBP2, H4C2, AIP, RPS28, LSM7, PFDN2, DUSP13B, BCL2L2-PABPN1, LSAMP, ISG15, COPE, RNASEH2C, ENDOG, SNRPB, DVL1, C19orf53, NDUFS7, POLR2L, PVR, GADD45GIP1, H1-4, SHARPIN, SELL, IFI6,
TMEM147, RPS15, GTPBP6, KIF22, GCAT, NDUFB7, SMIM29, NAPSB, PSMB8, MTLN, LAMTOR4, PBDC1, RGS18, POLR2J, CLEC3B, MRPL53, SEMA6B, LAGE3, SCAND1, UXT, POLD4, PPP1R16A, SLC10A3, TRIM47, RPLP2,
STARD10, TST, APRT, S100A8, FLAD1, CDC42EP1, GALK1, RABAC1, ADORA2A, ZNF75A, NDUFA3, VKORC1, GABBR2, CCDC28B, GEM, RPL28, PQBP1, FAM89B, RBP7, CYGB, IGSF3, TMEM88, FAU, CYSLTR2, GIMAP6,
RXRA, MLST8, HLA-DQB1, MID1IP1, A4GALT, NGF, IFITM3, CCDC12, TIMM13, TSR3, MNDA, MZT2A, OPN5, MSC, S100A9, IFI35, TGFA, CHLSN, B4GALT3, FMC1, HLA-C, NHERF2, SELENBP1, TUBB1, BST2,
EMP3, NRM, TSPO, POLE4, H2AZ1, SCO2, ATG101, GPX1, SNRNP25, NR1H2, MIF, MPG, COX6A2, FBXW5, MPZ, POLR3GL, GLT1D1, SSNA1, CTBP1, PGAP6, TSSC4, GRIN2A, GTF3C5, MYL4, R3HDM4,
COMTD1, POLR2F, ZNHIT2, PEMT, FCGR3B, CD14, H1-10, C1orf105, ZNF219, ERF, ARAF, NXN, ANKRD23, DRAP1, ADCYAP1R1, FCN3, FHL3, CEP85L, FKBP8, NUDT8, MRPL4, DYNC2I2, ACOT8, TNIP2, ECSIT,
SLC52A2, ZNF524, VSIR, MRPL34, RNASEK, TSPAN15, CSF3R, IFI30, ATP6V0B, EIF3G, C12orf57, RHOC, CDK2AP2, NOSIP, PTP4A3, TMEM54, TWF2, RPL18A, CHAC2, GPAT2, GPX4, DGCR6L, ABI3, GIMAP7, CD1D,
ISOC2, RPL18, ATP6V0C, VPS51, PITPNM1, CD320, CPTP, HBA2, LYZ, S100A16, SIGIRR, EFEMP2, LAMB3, BMP7, CITED4, ALKBH7, TMEM219, RPL29, GPAA1, EIF6, RASL12, IFI27, NECTIN2, RP11-23E10.4, HLA-B,
NAA38, SLC49A3, PPBP, COXFA4L2, MZT2B, NSG1, ZNF593, ETHE1, BSCL2, PLEKHO1, ABHD17A, DPM3, C1orf115, PSMB10, MRPL38, UBALD1, GET3, ASB12, MRPL55, RPLP1, PPP1R9B, GPX3, PSME1, SLC25A39, TYROBP
